Transcription Factors Encoding Genes Enriched In OPCs PMID25186741
Homo sapiens, Enrichr library HDSigDB Human 2021

Study: PMID:25186741
Set type: gene signatures collected for Huntington's disease research
Resource: https://www.hdinhd.org/

Genes (10):
GSX1, MYT1, NKX2-2, OLIG1, OLIG2, POU3F1, SOX10, SOX3, SOX6, SOX8
